# CRCGN012_HEPG2_24H:I13

Organism: Homo sapiens
Source: Harmonizome dataset Carcinogenome Chemical Perturbation Carcinogenicity Signatures
Set type: small molecule perturbation
Association: gene-small molecule perturbation associations by differential expression of gene following small molecule perturbation
Measurement: gene expression by L1000 assay

sodium 4-((e)-{5-methoxy-4-[(e)-(4-methoxyphenyl)diazenyl]-2-methylphenyl}diazenyl)benzenesulfonate 20.33 um perturbation at 24 h in HEPG2 (Carcinogenome)

Increased expression (356):
MAMLD1, RPP38, NANOS3, MLLT11, BACE2, ST3GAL5, INPP4B, PNKP, OXCT1, ADRB2, RPL39L, SNAP25, E2F2, NOTCH1, UBQLN2, PTGS2, BZW2, TAC4, PAX8, AXIN1, INSIG1, PRR15L, CBR1, CCL2, JADE2,
GATA3, NMU, PMAIP1, C2CD2, TIAM1, HOXA10, SCRN1, IKBKE, XPNPEP1, SPTLC2, GUCY2F, CCR9, TG, B3GAT1, ATXN7L1, GPC1, RSU1, MAP7, GRIK4, EPHA3, TSHR, MGAT4C, PTPRD, CCDC82, CHRNB3,
NR1H2, GSTZ1, GLI2, ZBTB6, DDX42, IFNA8, TAS2R13, AJAP1, SLC66A3, VPS28, SLC18A1, TDRKH, NMBR, TMEM120B, KRT35, CFAP46, KCNJ16, PCDHB8, OR10H2, MELTF, GNAT3, JPH2, CASS4, PLSCR1, NTSR2,
NPHP1, OR7A17, ADPRH, NYX, ZNF208, NPY4R2, ADCYAP1, ZNF157, IKZF3, DGKQ, OCM2, KLHL9, GHSR, NOS1AP, PGBD5, LOC107985101, KRTAP2-3, PPEF2, CNTN6, GLRA3, CTAGE1, LRRTM2, EAPP, PRDM5, IKZF2,
CEBPZ, SATB1, INPP4A, FFAR2, ADAMTS9, TEX12, USH2A, MTRF1L, PPP4R4, ZNF780B, LGALS13, NOX3, ZNF711, SAGE1, ZBTB33, IL12A, ADCY10, CBR3, ZIC4, CD1B, GRIN2D, MAGEB3, FGF16, FOXD3, PRPF18,
GALNT3, TAS2R4, SPICE1, PAX1, FAM76A, TNFRSF10C, LOC100996750, GFM1, WDR4, TRPC5, CFAP43, GRIK3, COQ8B, POU3F3, PRH1-TAS2R14, CDH20, WRNIP1, OR2J3, NAA11, FOXE3, SRC, PARD6B, SLC6A12, OCA2, LATS1,
OR1E2, PCDHGA10, PCDH11X, TRAT1, ARMCX2, RPL36A, AIPL1, CREB5, IKZF1, OR2W1, PLSCR2, RUNX2, MAGEB1, SMR3A, SCRN3, ZNF391, CFAP68, TMOD2, KRTAP1-3, IMPG1, OR2F2, TGFBR1, ZNF221, UTS2, APOL5,
DPPA4, SPO11, RFPL1, MNAT1, ANKRD37, CTBP2, OMP, CA10, ACOXL, TTC22, TH, SLC24A4, ATXN3L, SLC5A2, PKN1, CCDC186, ZNF440, GTF2IRD2B, MS4A5, ACSL6, FAM13C, CATSPERB, TREH, KRTAP9-9, CT55,
NFATC4, NKX2-2, SNTG2, MAGEC3, LRP1B, DRD1, SLC12A5, RND2, MAGEB4, SEPTIN4, MROH9, ST8SIA5, ATP5F1C, WDR70, IL19, CDC123, GRM5, OR5I1, PTTG2, CBLN1, WNT3, RCVRN, SLC22A13, ADAM29, CTNND2,
ZIC3, GJA5, FOXD2, RASAL1, TCEANC2, IFNA7, MUC7, LCOR, NLGN4Y, EPHB1, HCN4, GCM2, ZNF287, TLL2, SYN1, TBX10, HS6ST1, GRID2, TCHH, GALNT15, CEND1, KRT75, DCAF17, SMR3B, KIN,
GPR68, EYA3, GPR173, ZNF549, HS3ST3B1, TBC1D22B, DEPTOR, POU4F2, MCF2, MTMR7, OSBPL7, PCDHB1, PDE6C, TAS2R8, GABRA6, GRIA2, SPIN2A, LUZP2, CCDC177, SLC25A31, ASCL2, LRRC3, CNTN5, PAPOLB, BCL2L14,
CHRNB4, TRIL, NSUN7, SPACA1, PITPNM3, B3GALT1, VHL, IL17F, DNM3, KNL1, BTN1A1, GABBR2, KCNJ10, ZNF81, RHBDL1, MCF2L2, VASH2, DSCAM, DIAPH3, PCSK1, NRDE2, GJA9, H4C7, UTY, FAM135A,
VPS53, CBX2, PCDHGB5, SIGLEC5, PURG, S100G, ZNF674, AGBL3, GPR6, AMELY, KCNA1, NT5C2, MAGEC1, EPHA7, MAGIX, ST8SIA3, GIT2, GPR85, BRDT, IRF5, SHOX, IRAK4, SPATA1, NPBWR2, CABP5,
MSTN, LIM2, KCTD14, ZNF442, GPR132, GSC2, IFNA5, PARM1, MCTP2, ZFR2, HOXA6, RTN4, ATAD5, LIPG, ELOA2, ANKRD36C, SLC8A1, ELMO3, STAP2, CD1D, IFNA16, OR1A2, CDH9, IGSF1, KCNA10,
JAKMIP2, GPR135, CLUL1, IL4, SPATA31A3, OR1E1

Decreased expression (52):
FASTKD5, IARS2, CNDP2, TRIB3, SLC35F2, SLC7A5, RPIA, CCNB2, ZW10, ST6GALNAC2, YTHDF1, LRPAP1, EIF5, PKIG, SUV39H1, DYNLT3, RPN1, JMJD6, FAT1, YME1L1, NVL, NUP153, TOMM34, DNAJA3, BTN2A1,
ATF5, NAT10, GLOD4, CHMP4B, C2CD5, CDKN1B, MTA1, HYOU1, ASCC3, MAOB, PHKG2, TAF11, YRDC, GSTM2, PLOD3, CDC20, STAT1, TAF5L, SCML2, ITFG1, STK38, ZDHHC6, THAP11, SERINC3, ACLY,
OARD1, ABL1
